Pomalidomide
Homo sapiens, Harmonizome dataset DeepCoverMOA Drug Mechanisms of Action

An aromatic amine that is thalidomide substituted at position 4 on the isoindole ring system by an amino group. Used for the treatment of multiple myeloma in patients who failed to respond to previous therapies. (Chemical Entities of Biological Interest Ontology, CHEBI_72690)

Link: https://pubchem.ncbi.nlm.nih.gov/compound/134780
Set type: drug perturbation
Association: gene-small molecule associations by differential expression of gene following small molecule perturbation
Measurement: protein expression by mass spectrometry

High expression (100):
KIAA0825, CKM, RNF4, LMBRD1, ZNF263, ADCY10, ITGAM, ITGB1, BCOR, SPCS1, TPST2, WDR20, RGN, TM7SF2, CTNND2, LMOD1, ZHX1, FAM8A1, ABTB3, NAP1L1, NRIP1, DNAJC22, ONECUT3, METTL22, PRR36,
C6orf136, TPM1, THAP11, SEMA6B, TIGD5, TMEM160, MDM4, DOP1A, ENC1, CLN3, XBP1, ZG16B, NMNAT3, LPIN3, SPTBN5, MSX1, CCDC170, ATXN2, TMEM51, C8orf76, KLK6, ZNF799, SEPHS1, TNFAIP1, CCDC77,
RPS21, MYH4, COA5, SET, ZNF224, COMMD2, MED19, TENT4B, RPL26, ARHGAP44, ZFP64, KCTD12, MTFR2, METRN, TNS2, BAHCC1, EVI5L, MRC2, ZDHHC3, NFE2L1, HSPA12B, FKBP1A, BTBD7, RXRA, EHF,
CA2, MROH6, IFFO1, NDUFAF6, CDC20, GMIP, HIKESHI, TMEM106C, CRIM1, SBNO2, CYBRD1, NES, DONSON, ZNF286A, ASPHD2, GIN1, TMEM102, CTNNAL1, CCN3, FAM171B, HMGB2, OTUD5, COBL, BRCC3, ARSK

Low expression (99):
- ZNF692 (zinc finger protein 692)
- ZNF827 (zinc finger protein 827)
- ZFP91 (ZFP91 zinc finger protein, atypical E3 ubiquitin ligase)
- DTWD1 (DTW motif tRNA-uridine aminocarboxypropyltransferase 1)
- PIP (prolactin induced protein)
- RNF166 (ring finger protein 166)
- SACK1F (scaffolding CK1 anchoring protein F)
- ATP6V0A1 (ATPase H+ transporting V0 subunit a1)
- MIIP (migration and invasion inhibitory protein)
- TK2 (thymidine kinase 2)
- RTN1 (reticulon 1)
- ARPIN (actin related protein 2/3 complex inhibitor)
- FN1 (fibronectin 1)
- MAP3K12 (mitogen-activated protein kinase kinase kinase 12)
- LMTK2 (lemur tail kinase 2)
- OASL (2'-5'-oligoadenylate synthetase like)
- MCRIP2 (MAPK regulated corepressor interacting protein 2)
- ZNF92 (zinc finger protein 92)
- GRHL1 (grainyhead like transcription factor 1)
- NBPF20 (NBPF member 20)
- RAB28 (RAB28, member RAS oncogene family)
- TICAM1 (TIR domain containing adaptor molecule 1)
- CELSR2 (cadherin EGF LAG seven-pass G-type receptor 2)
- DAP (death associated protein)
- OAF (out at first homolog)
- COL14A1 (collagen type XIV alpha 1 chain)
- C2CD3 (C2 domain containing 3 centriole elongation regulator)
- KRT222 (keratin 222)
- C4BPA (complement component 4 binding protein alpha)
- RBX1 (ring-box 1)
- AMACR (alpha-methylacyl-CoA racemase)
- SMAD1 (SMAD family member 1)
- KDELR2 (KDEL endoplasmic reticulum protein retention receptor 2)
- ZRSR2 (zinc finger CCCH-type, RNA binding motif and serine/arginine rich 2)
- LTAP1 (lipid transport auxiliary protein 1)
- CCSER2 (coiled-coil serine rich protein 2)
- FGFR1 (fibroblast growth factor receptor 1)
- IER5 (immediate early response 5)
- BRK1 (BRICK1 subunit of SCAR/WAVE actin nucleating complex)
- PREX1 (phosphatidylinositol-3,4,5-trisphosphate dependent Rac exchange factor 1)
- PEDS1 (plasmanylethanolamine desaturase 1)
- USP45 (ubiquitin specific peptidase 45)
- IRX4 (iroquois homeobox 4)
- GLI4 (GLI family zinc finger 4)
- MIS12 (MIS12 kinetochore complex component)
- SYTL4 (synaptotagmin like 4)
- LUC7L2 (LUC7 like 2, pre-mRNA splicing factor)
- BRD3 (bromodomain containing 3)
- ALDH1A1 (aldehyde dehydrogenase 1 family member A1)
- PFKFB1 (6-phosphofructo-2-kinase/fructose-2,6-biphosphatase 1)
- RWDD2A (RWD domain containing 2A)
- MVP (major vault protein)
- CD58 (CD58 molecule)
- PRSS8 (serine protease 8)
- PWWP2B (PWWP domain containing 2B)
- NAIF1 (nuclear apoptosis inducing factor 1)
- NHSL1 (NHS like 1)
- ISOC2 (isochorismatase domain containing 2)
- ZNF865 (zinc finger protein 865)
- ITGA1 (integrin subunit alpha 1)
- FANCC (FA complementation group C)
- SLC38A7 (solute carrier family 38 member 7)
- NFIX (nuclear factor I X)
- HBA1 (hemoglobin subunit alpha 1)
- SLC25A44 (solute carrier family 25 member 44)
- ARG2 (arginase 2)
- ZNF362 (zinc finger protein 362)
- FGFBP1 (fibroblast growth factor binding protein 1)
- PPP1R14C (protein phosphatase 1 regulatory inhibitor subunit 14C)
- JARID2 (jumonji and AT-rich interaction domain containing 2)
- FIG4 (FIG4 phosphoinositide 5-phosphatase)
- MCTP2 (multiple C2 and transmembrane domain containing 2)
- NDUFA11 (NADH:ubiquinone oxidoreductase subunit A11)
- C6orf141 (chromosome 6 open reading frame 141)
- CSPG4 (chondroitin sulfate proteoglycan 4)
- TFAP2C (transcription factor AP-2 gamma)
- ABHD6 (abhydrolase domain containing 6, acylglycerol lipase)
- SERINC5 (serine incorporator 5)
- ABCD1 (ATP binding cassette subfamily D member 1)
- SLC25A23 (solute carrier family 25 member 23)
- FAM124A (family with sequence similarity 124 member A)
- DCTN2 (dynactin subunit 2)
- KLF4 (KLF transcription factor 4)
- MERTK (MER proto-oncogene, tyrosine kinase)
- SLC1A1 (solute carrier family 1 member 1)
- HELB (DNA helicase B)
- SERPINE1 (serpin family E member 1)
- SERAC1 (serine active site containing 1)
- CHRD (chordin)
- ADIRF (adipogenesis regulatory factor)
- BLZF1 (basic leucine zipper nuclear factor 1)
- AP4S1 (adaptor related protein complex 4 subunit sigma 1)
- CCDC158 (coiled-coil domain containing 158)
- UBQLN2 (ubiquilin 2)
- S100A11 (S100 calcium binding protein A11)
- TIMM8A (translocase of inner mitochondrial membrane 8A)
- PEMT (phosphatidylethanolamine N-methyltransferase)
- MCFD2 (multiple coagulation factor deficiency 2, ER cargo receptor complex subunit)
- CBR1 (carbonyl reductase 1)
